# Adenine_NCI-H596

Organism: Homo sapiens
Source: Harmonizome dataset Tahoe Therapeutics Tahoe 100M Perturbation Atlas
Set type: drug perturbation
Association: gene-drug perturbation associations by differential expression of gene following drug perturbation
Measurement: gene expression by RNA-seq

Adenine perturbation in NCI-H596 cell line (Tahoe Therapeutics)

Increased expression (64):
NALF1 GPC6 MMP1 NAMPT IMMP2L MAGI2 TRIO MKLN1 ZNF292 HMGA2 GBE1 APP FMNL2 EXT1 ERO1A KDELR2 MYO1E PABPC1 HSP90B1 ITGB1 HNRNPU AKAP13 NKD1 ELL2 JMJD1C
KMT2C DSCAM CXCL8 GLIS3 HSPA5 GRB10 ITGB4 MYCBP2 HSP90AA1 TCEA2 PDE8A ASPH ROBO2 PTMA HERC4 EEF2 CEMIP SBF2 FN1 PTK2 NAV2 TRPM5 SRPK2 SMURF1 HNRNPC
TCF12 LMO7 SETD5 SLTM CD44 FLNB PTGS2 SRGAP1 DIAPH2 PARD3 ACTN4 PRRC2C UBR2 NPAS2

Decreased expression (67):
PDE4D, DPP10, PSD3, TMSB10, VIM, PDE3A, CDH13, LIMS1, RABGEF1, KCNQ5, MAML3, CADM2, SPAG9, WSB1, EFNA5, INHBA, CD55, MYOF, THSD4, DOCK5, SAMD4A, DST, AOPEP, PITPNC1, EGFR,
ADAMTS6, P4HB, ITGA2, PGK1, DOCK4, PDE10A, NFAT5, TXNRD1, NDRG1, FNDC3B, SLC2A13, PLCB1, AKAP12, PDLIM5, KRT18, AGAP1, GAPDH, PALM2AKAP2, MYO10, SIPA1L3, PEG10, KCNMA1, RIGI, TAX1BP1, PM20D1,
DCBLD2, COL6A3, ZC3HAV1, SEMA3A, IGFBP5, LDHA, MMAB, SGIP1, PRKD3, STC1, ELOVL5, FNDC3A, COL6A2, ADGRB3, ANTXR1, POTEF, BBX
